Organism: Homo sapiens
Source: Harmonizome dataset Carcinogenome Chemical Perturbation Carcinogenicity Signatures
Set type: small molecule perturbation
Association: gene-small molecule perturbation associations by differential expression of gene following small molecule perturbation
Measurement: gene expression by L1000 assay

Increased expression (28):
- PPARG (peroxisome proliferator activated receptor gamma)
- P4HTM (prolyl 4-hydroxylase, transmembrane)
- RRS1 (regulator of ribosome synthesis 1)
- CARMIL1 (capping protein regulator and myosin 1 linker 1)
- ABCC5 (ATP binding cassette subfamily C member 5)
- RELB (RELB proto-oncogene, NF-kB subunit)
- NOTCH1 (notch receptor 1)
- INPP4B (inositol polyphosphate-4-phosphatase type II B)
- MYLK (myosin light chain kinase)
- CCNF (cyclin F)
- TBP (TATA-box binding protein)
- HERC6 (HECT and RLD domain containing E3 ubiquitin protein ligase family member 6)
- RAB11FIP1 (RAB11 family interacting protein 1)
- MCM3 (minichromosome maintenance complex component 3)
- HMOX1 (heme oxygenase 1)
- SERPINI1 (serpin family I member 1)
- BIRC3 (baculoviral IAP repeat containing 3)
- GNAI1 (G protein subunit alpha i1)
- NOSIP (nitric oxide synthase interacting protein)
- RXYLT1 (ribitol xylosyltransferase 1)
- CDPF1 (cysteine rich DPF motif domain containing 1)
- NUP133 (nucleoporin 133)
- CD40 (CD40 molecule)
- SULF1 (sulfatase 1)
- MCTP1 (multiple C2 and transmembrane domain containing 1)
- PARM1 (prostate androgen-regulated mucin-like protein 1)
- NR1H3 (nuclear receptor subfamily 1 group H member 3)
- ENOPH1 (enolase-phosphatase 1)

Decreased expression (26):
- GNAS (GNAS complex locus)
- PCNA (proliferating cell nuclear antigen)
- ST6GALNAC2 (ST6 N-acetylgalactosaminide alpha-2,6-sialyltransferase 2)
- ACOT9 (acyl-CoA thioesterase 9)
- CD320 (CD320 molecule)
- CNDP2 (carnosine dipeptidase 2)
- TRIB3 (tribbles pseudokinase 3)
- LDHD (lactate dehydrogenase D)
- TLE1 (TLE family member 1, transcriptional corepressor)
- OXA1L (OXA1L mitochondrial inner membrane insertase)
- TLCD3A (TLC domain containing 3A)
- GDF15 (growth differentiation factor 15)
- CCNB1 (cyclin B1)
- PPP2R5E (protein phosphatase 2 regulatory subunit B'epsilon)
- MAPK13 (mitogen-activated protein kinase 13)
- RPL10A (ribosomal protein L10a)
- ZMIZ1 (zinc finger MIZ-type containing 1)
- MXRA7 (matrix remodeling associated 7)
- PAMR1 (peptidase domain containing associated with muscle regeneration 1)
- MN1 (MN1 proto-oncogene, transcriptional regulator)
- DBNDD1 (dysbindin domain containing 1)
- VDAC1 (voltage dependent anion channel 1)
- UBC (ubiquitin C)
- ZNF133 (zinc finger protein 133)
- SLBP (stem-loop histone mRNA binding protein)
- LGI1 (leucine rich glioma inactivated 1)

Set: CRCGN013_HEPG2_24H:P21
2,4-dinitrotoluene 9.9 um perturbation at 24 h in HEPG2 (Carcinogenome)
